Gene list: BRD-K98016463
Species: Homo sapiens
Database: Harmonizome dataset LINCS L1000 CMAP Chemical Perturbation Consensus Signatures
Set type: small molecule perturbation
Association: gene-small molecule associations by differential expression of gene following small molecule perturbation
Measurement: gene expression by L1000 assay

Increased expression (200):
NPPA, TRIM37, HAND2, SHISAL1, PRSS8, BOK, CSF3, SOX3, PCDHA6, RNF11, MCUB, EIF4EBP2, DNA2, GLRX5, FXR2, UROS, GATA6, MYL7, PPFIA3, CUL3, MICB, ACTN3, FAM110D, KDM4A, FOLR3,
CBLB, SYT1, MMP17, NAALAD2, ING1, PPIP5K2, TBPL1, ZRSR2, HLA-G, CLTCL1, SLC1A5, CUL2, RAP1B, SH3YL1, ARF1, LIM2, TENM3, CDKN2D, SNTG2, NDST4, RND1, DPYSL2, ISCU, COX7A2L, PANK4,
SMIM7, GALNT3, CTH, KCNG1, MISP, ACTL7A, PPP1CC, GIPR, PRSS50, PSD, ADAMTS7, CNNM4, MAP2K3, SCN2B, TAF1A, PSMG1, GRN, PAIP2B, FCN1, TUBA1B, MKKS, TMEM59L, PAPSS2, RAD17, INTS8,
SUCO, ACBD3, YBX1, ROBO4, PAPOLA, WDR47, GDAP1L1, CRTC1, TSLIG3A, CLDN6, MOAP1, PARD6B, ARMC8, CCDC70, ZDHHC7, SKA1, GDF2, GPATCH3, BRSK2, SEPTIN6, NTRK1, SEC31A, SLC25A3, RGS3, NOVA2,
BEST1, MICA, IFRD1, CDC40, KCNQ2, GNG3, FBXO24, NLGN4X, SLC4A3, FAM131A, ACO2, DRD4, ATP6V1A, PACSIN2, TBC1D4, FAM53C, GPC4, PDZD7, GLRX2, GDI1, SNCA, GNAT1, EGR4, SLC25A4, PACC1,
SRP54, PCSK1N, MUC6, C21orf91, CREG1, MED20, AAMDC, NMRK2, SULT4A1, VCL, CLINT1, CDKN1C, CENPO, GP9, CLCN1, ADIPOR1, FOXO4, EPS15, CTSD, GALR2, GRAP, DMWD, RNF5, RPRD2, TMEM59,
OTOR, CALY, OPRD1, FFAR3, CCNE1, STK38, NARS1, MROH7, CDC6, HAS1, RIC8B, EXO1, ANK3, CTSV, PPP2R5D, PRKCZ, PADI4, ECE2, CBX4, F2RL1, GADD45A, ADAM2, SNAP23, NOL3, SORT1,
PLD3, SPATS2, ATP8A1, NAV3, ADI1, SLC28A2, ASB6, S1PR2, CCNA1, SRY, SLC12A2, SSTR3, IL33R, RNASE3, MED13L, SERTAD3, CCDC9, HDAC1, ELK1, ARHGAP28, MTHFD2, HBEGF, MVD, NCDN, AKAP8L

Decreased expression (204):
IKBKB LOX IKBKE CYBC1 C1RL FAM174B SCAF8 EGLN3 ACKR4 C3 ERO1A SCD5 TLR2 FHIP2B STX4 IQCK IFT38 CCDC170 MED12 TRAF3 NUBP1 ETS2 OR5I1 GGA2 HIPK2
MID2 IL15RA LRRC61 CYREN MR1 CACNB2 TRAF1 USE1 HEMK1 OSGIN2 RIN3 COL15A1 GSTT2 PLXDC1 SLC24A1 DIO2 DYNC2I1 TANC2 FRY RPL10 TAF1D OR52A1 RASGRP1 HAUS4 FILIP1L
SNCAIP WSB1 ALDH1A1 LAMA4 TSEN2 ITPR1 LMF1 MPZL2 DENND2D SERPINB3 MKS1 GABRG2 WDR6 FAT1 TMEM185B APOL1 TNFSF14 DLG5 SNORA21 LY6G5C DUSP4 ZDHHC4 RHOBTB3 PLEKHS1 SH2D4A
DNMT1 NUDT13 TCIM SLC2A1 OPHN1 SIPA1L1 ERMAP LTBP2 MBTPS2 MARCHF1 KMO PEX12 ENTPD3 CA1 COPZ2 GPR171 TMEM204 RBMX ALPK3 ARHGEF10L MAP3K7CL TMEM248 COL1A1 MFSD6 CUL4A
IFT22 ELAC1 KATNIP ADAM28 ACOX2 CLEC4E OXLD1 BCKDK DDB2 RMND1 GPHN SNX13 ANKRD49 TMED1 CDK3 S100A2 GATAD1 CLEC5A HSPG2 BLMH SLC16A6 LOC155060 UBE2I SORCS3 RREB1
SYNC TAAR5 SLC20A2 SNUPN ABCC1 RBM15B MCF2L HUWE1 BCAR3 SFXN1 BATF BOLA1 PCID2 ALDH1L1 CBX5 VPS13D ARHGAP24 ABCC6 SLC2A10 IPO7 ICAM3 KRT18 GLTP INVS PPFIBP2
JRKL MUC1 TRRAP COA3 SNRPA1 MET BIRC3 NFKB1 MTCL1 KXD1 ROR2 PTPRF KHNYN STATH COMT PRRX1 C1orf56 RGL2 MAK WDR73 UNKL MRPS14 CFAP74 WFDC2 TNS2
OLAH VPS9D1 ACACA TSPAN9 RUSF1 ACYP2 CA9 CCR7 SZT2 METTL3 PCDHGA10 DUOX1 CPLANE1 RPGRIP1L TTC22 ZC3H4 ADAT1 WNT5B KAT2A MRE11 ZFY IGFBP7 TFCP2L1 LTF PHKA1
SLCO2B1 CTBP1 ZMYND11 MRPS34
